Organism: Homo sapiens
Source: Enrichr library LINCS L1000 Chem Pert
Set type: genes differentially expressed after treatment with a drug or compound
Resource: https://clue.io/

Up-regulated or higher (64):
ACYP2, ADAMTS2, AKAP1, AKAP9, AMZ2, ANAPC5, ANXA7, APOC4, ARHGAP25, ASIC2, ATP6V0A2, BAHD1, BIN1, BLK, C14orf93, C6orf62, CACNB1, CAPNS1, CAPRIN1, CASKIN2, CBLB, CD33, CD81, CENPF, CNTNAP1,
CRYGC, DBP, DRD1, EFCAB11, EGF, EID1, EPAS1, ERAP1, FAM13B, FN1, GBE1, GPATCH8, GREM2, HADHB, HCG4B, HK1, HLF, HLTF, IGHM, LSM14A, MBNL2, PYGL, RAD50, SNX6, TRAPPC11,
UBE3B, UTP14A, WASHC4, ZNF783, ZNF787, ZNF79, ZNF862, ZNHIT2, ZNHIT3, ZNHIT6, ZSCAN12, ZSCAN16, ZYX, ZZEF1

Down-regulated or lower (70):
BEX4, CDK16, IL27RA, TLE6, EDA2R, OLFML2B, GMNN, ZFAND5, INF2, MEIS3P1, TBC1D1, DTX2, PLXNB2, ANK2, NTRK2, NCR3, FGFR4, DCAF11, ULK2, GPATCH1, HTT, GYG2, P2RY14, CACNA1I, SNHG20,
HTR3A, CAD, COPS7B, CXCR5, IFNW1, ALDH3A2, PRPF18, DTNA, MAP2K2, NBR1, NR0B2, FBXO5, CYP2W1, CTRB2, CARD8, TFAP2A, UMPS, RAB14, NOX4, PRKCI, EPHB2, CNPPD1, LINC00339, TAF1D, CCL17,
PRDM5, P2RY2, OGDH, NRIP3, GNAT1, IQCH, PTPN13, TALDO1, PAICS, DMWD, MTMR7, ATP2C1, TBX10, TANC2, GULP1, HAVCR1, FZD9, BBIP1, TMEM50A, KIF18A

Set: CPD003 MCF7 6H-phensuximide-10.0
